# CRCGN012_HEPG2_24H:E22

Organism: Homo sapiens
Source: Harmonizome dataset Carcinogenome Chemical Perturbation Carcinogenicity Signatures
Set type: small molecule perturbation
Association: gene-small molecule perturbation associations by differential expression of gene following small molecule perturbation
Measurement: gene expression by L1000 assay

telone ii 5.03 um perturbation at 24 h in HEPG2 (Carcinogenome)

Increased expression (31):
- INPP4B (inositol polyphosphate-4-phosphatase type II B)
- TIAM1 (TIAM Rac1 associated GEF 1)
- IKBKE (inhibitor of nuclear factor kappa B kinase subunit epsilon)
- CSK (C-terminal Src kinase)
- PRR15L (proline rich 15 like)
- SNAP25 (synaptosome associated protein 25)
- E2F2 (E2F transcription factor 2)
- CBR3 (carbonyl reductase 3)
- ABCC5 (ATP binding cassette subfamily C member 5)
- LCN2 (lipocalin 2)
- ADRB2 (adrenoceptor beta 2)
- MYLK (myosin light chain kinase)
- MAMLD1 (mastermind like domain containing 1)
- PLSCR1 (phospholipid scramblase 1)
- SKIC2 (SKI2 subunit of superkiller complex)
- GSTZ1 (glutathione S-transferase zeta 1)
- NUCB2 (nucleobindin 2)
- EPHA3 (EPH receptor A3)
- ABHD6 (abhydrolase domain containing 6, acylglycerol lipase)
- STIMATE (STIM activating enhancer)
- CHN1 (chimerin 1)
- NOTCH1 (notch receptor 1)
- NR1H2 (nuclear receptor subfamily 1 group H member 2)
- NOSIP (nitric oxide synthase interacting protein)
- STAT3 (signal transducer and activator of transcription 3)
- CD82 (CD82 molecule)
- NPC2 (NPC intracellular cholesterol transporter 2)
- DCUN1D4 (defective in cullin neddylation 1 domain containing 4)
- CCNF (cyclin F)
- CYCS (cytochrome c, somatic)
- SFTPB (surfactant protein B)

Decreased expression (31):
LDHD, GDF15, EGF, TRIB3, ARID5B, HERPUD1, CHMP4B, CDC20, CCNB1, IARS2, VDAC1, ZNF586, DNM1L, KDM3A, UGDH, DNAJB6, TWF2, NVL, CASP7, NLRP2, SLC35F2, FGFR4, TMEM109, GRB7, SCAND1,
SNX2, NBEAL2, ADI1, REEP5, PTPRE, CIAPIN1
